CPC006 HA1E 24H-at-mlpcn csc-006-10.0
Homo sapiens, Enrichr library LINCS L1000 Chem Pert

Set type: genes differentially expressed after treatment with a drug or compound
Resource: https://clue.io/

Up-regulated or higher (61):
AAMDC, ACSF2, ADH5, ADRB3, AFF1, ANP32A, ANXA2P3, APOBEC3G, APOE, ARID5A, ASRGL1, ASS1, ATP5PO, BIRC3, BMP3, BTF3P11, C2CD5, CDH3, CDHR1, COL8A2, CPA4, CPSF7, CRTC1, CTF1, CYP2W1,
DAPK1, DCAF10, DPM3, DPT, DRD2, DYNC2LI1, EDA, ERLIN1, FBXL6, GREM2, GRID2, GYS1, HECW1, HSD17B11, HSPH1, IKZF1, INF2, ING1, ITGB1BP1, JUN, KLHL26, LOXL1, MELK, NRF1, OXSR1,
PEA15, PTPRA, RBM15B, RRP8, SNCA, SYNGR3, TACC2, TAOK2, TRIM13, UBE2C, UNC93B1

Down-regulated or lower (82):
COL2A1 DNAH6 SNHG20 AGPAT1 DCK POP4 GTF2H3 PPWD1 AICDA ALDH18A1 GMNN CLCN7 DNAJC9 DICER1 ERAL1 FKBP4 CA12 NOTCH1 FOXG1 CMKLR1 GOLPH3 CLPX TCP11L1 NUP133 ASIC2
OGFRL1 PRPF18 OXCT1 XBP1 BBIP1 FAIM NALF2 LHCGR NKAPD1 HLA-B ASB8 FDFT1 ARHGAP28 ATP6V1D GHR AASS JMJD7 EPS8L2 DCAF11 BTD MYO10 GUF1 ID3 KIR2DS5 EPHA3
COPZ2 TSPAN3 APOA1 IFT122 CTDSP2 ZNF132 KSR1 XK F11R CTDSP1 FLJ42627 ASMT COLGALT2 BIRC2 ID4 ANGPT2 SLC2A6 DPYD GRN ABCF1 ATN1 BRAP P4HA2 ALDH3B1 DKK3
CDK2 GADD45B CDKN2D DHRS2 CBFA2T2 SPAG7 AKT1
